Gene set: LJP009 HT29 24H-dabrafenib-0.12
Species: Homo sapiens
Database: Enrichr library LINCS L1000 Chem Pert
Set type: genes differentially expressed after treatment with a drug or compound
Resource: https://clue.io/

Up-regulated or higher (129):
CPNE1, S100A11, LGR5, MINDY1, GSDMB, PBLD, CEACAM6, PDGFC, FBN2, FOXO4, CMAHP, CP, CAPG, FCGBP, EFNA1, NUPR1, SLC44A4, ANKRD10, TST, BST2, IRF9, TOX3, BEX1, AOC1, PDCD4,
ETNK1, SRGN, LY75, CLPX, BAZ2B, IFIT1, SQSTM1, IFI6, PIK3IP1, MAGED2, IFI44L, AHR, TSPAN3, SELENBP1, RGS1, RNASE1, ELF3, ABAT, AFF1, ERGIC3, MAOA, AMACR, RETREG1, MAN2B1, WIPI1,
ERAP1, SGK1, DPP4, YPEL5, CFB, MFAP5, CASP7, TRIM22, TOX, WFDC2, SOX4, TNFSF10, CDKN2C, HMOX1, IDH1, ERBB3, AGR2, ISG15, PDZK1IP1, HLA-DQA1, ELF1, HGD, C2CD5, DNAJB2, DUSP10,
CFTR, CBLB, KLHL24, CTSA, BTG1, ANXA4, HBP1, ATP9A, SF3B1, WDTC1, LDLRAD4, CEBPA, KRT20, SCAND1, CCNG2, DDAH2, SYNE2, ACKR3, UBA7, EPB41L1, CDKN1C, GSN, DDX60, PIK3C2B, LCN2,
ORAI3, HERC6, PLCB4, CCDC92, IFI27, QPRT, F13A1, RFX5, SERPINB1, FOXO3, IDS, CD24, MUC13, PBXIP1, OS9, PHF20, UCP2, CD55, GRN, TPP1, CDH17, KLF5, LAMP2, CARMIL1, GOLPH3L,
TMPRSS2, HLA-F, OAS1, MVP

Down-regulated or lower (83):
RRP1B, MTHFD2, TYRP1, NME1, YKT6, CYCS, NAMPT, IER3, PHLDA1, NTS, COL5A2, SERPINE2, ADM, TRIP13, HSPD1, LCK, FST, MCM4, CCNA2, ACTC1, ME2, DUSP2, CHEK2, SLC75A1, SLC7A11,
EFEMP1, C7, DUSP6, SLC7A5, ANXA1, YRDC, ABCE1, NRN1, UPP1, CAV1, GINS2, FABP5, POLR1G, GPX3, GAL, LTF, ELOVL6, LOXL1, PLK1, CPE, HLA-DQB1, CCL19, DDX21, TRBC1, FKBP11,
MYBL1, POLE2, PDLIM3, SYNCRIP, GGCT, GRPEL1, MYC, FOSL1, CXCL12, IGL, DKK1, GRWD1, USP13, KIF20A, ACSL3, ASNS, NOLC1, CD48, AUTS2, HPRT1, MCM6, UBE2S, BOP1, TUBB2A, TNC,
COL6A1, AKR1B10, ADH1B, ODC1, CST7, SRM, NOP16, HIGD1A
